# Methylprednisolone succinate_Hs 766T

Organism: Homo sapiens
Source: Harmonizome dataset Tahoe Therapeutics Tahoe 100M Perturbation Atlas
Set type: drug perturbation
Association: gene-drug perturbation associations by differential expression of gene following drug perturbation
Measurement: gene expression by RNA-seq

Methylprednisolone succinate perturbation in Hs 766T cell line (Tahoe Therapeutics)

Increased expression (100):
FLNB, TRIO, GPRC5A, ITGA6, EZR, ANXA2, NAMPT, BCL2L1, MYOF, ESYT2, RICTOR, OGA, DOCK5, APLP2, TGM2, PTK2, CANX, NDRG1, ERC2, MEF2A, EMP1, NAB1, FOXO1, NEK7, ITCH,
CD44, ITGA2, AHNAK, KRT17, GRB10, CEMIP, MYH9, PGK1, ANLN, MINDY2, PLEC, RBM39, AOPEP, ENO1, NRG1, PHLDB2, KTN1, DSCAM, MBNL1, ITGB1, SMG1, PRELID2, DDX60L, PJA2, B2M,
RIN2, SULF1, ETS1, YWHAZ, MBNL2, CUL4B, MSN, KDM6A, DHRS3, EFHD2, PPFIBP1, KRT6A, ITGBL1, HSP90AB1, B4GALT5, ASPH, CALU, SLK, TPM3, PLEKHA1, MACF1, NCOR2, DST, IQGAP1, FNIP1,
PODXL, NR3C1, CAMK2D, CTNNA1, SMAD3, UBA6, ZC3HAV1, KIAA1217, PDLIM1, APP, LNPEP, BMAL2, ARRDC3, KLF7, SLC6A6, BLCAP, ANKRD33B, P4HB, CLU, FNDC3A, YEATS2, KMT2E, NCOA3, FOXP1, BIRC6

Decreased expression (100):
- TIMP3 (TIMP metallopeptidase inhibitor 3)
- RPS6 (ribosomal protein S6)
- PALM2AKAP2 (PALM2 and AKAP2 fusion)
- INTS6 (integrator complex subunit 6)
- TMSB10 (thymosin beta 10)
- KCNMA1 (potassium calcium-activated channel subfamily M alpha 1)
- SULF2 (sulfatase 2)
- SLC35F3 (solute carrier family 35 member F3)
- RPL37A (ribosomal protein L37a)
- RPS19 (ribosomal protein S19)
- TPT1 (tumor protein, translationally-controlled 1)
- ST3GAL6 (ST3 beta-galactoside alpha-2,3-sialyltransferase 6)
- RPS21 (ribosomal protein S21)
- HERC4 (HECT and RLD domain containing E3 ubiquitin protein ligase 4)
- RPS8 (ribosomal protein S8)
- ZSWIM6 (zinc finger SWIM-type containing 6)
- RPLP0 (ribosomal protein lateral stalk subunit P0)
- EGR1 (early growth response 1)
- RPS3 (ribosomal protein S3)
- FTH1 (ferritin heavy chain 1)
- FTL (ferritin light chain)
- RPL23 (ribosomal protein L23)
- RPLP2 (ribosomal protein lateral stalk subunit P2)
- RAI14 (retinoic acid induced 14)
- RPS25 (ribosomal protein S25)
- IFI27 (interferon alpha inducible protein 27)
- RPS24 (ribosomal protein S24)
- S100A10 (S100 calcium binding protein A10)
- RPL8 (ribosomal protein L8)
- RPL35A (ribosomal protein L35a)
- RPL17-C18orf32 (RPL17-C18orf32 readthrough)
- RPL31 (ribosomal protein L31)
- PDLIM5 (PDZ and LIM domain 5)
- RPS14 (ribosomal protein S14)
- RALY (RALY heterogeneous nuclear ribonucleoprotein)
- RPLP1 (ribosomal protein lateral stalk subunit P1)
- HIVEP3 (HIVEP zinc finger 3)
- ACTG1 (actin gamma 1)
- ABI3BP (ABI family member 3 binding protein)
- PPDPF (pancreatic progenitor cell differentiation and proliferation factor)
- CD55 (CD55 molecule (Cromer blood group))
- RAB7A (RAB7A, member RAS oncogene family)
- SIK3 (SIK family kinase 3)
- IFITM3 (interferon induced transmembrane protein 3)
- ATF4 (activating transcription factor 4)
- RPS13 (ribosomal protein S13)
- VTI1A (vesicle transport through interaction with t-SNAREs 1A)
- RPL34 (ribosomal protein L34)
- SEC61G (SEC61 translocon subunit gamma)
- CYP1B1 (cytochrome P450 family 1 subfamily B member 1)
- DUSP6 (dual specificity phosphatase 6)
- GNB1 (G protein subunit beta 1)
- LOC102724023 (glutamine amidotransferase class 1 domain containing 3B)
- RPL11 (ribosomal protein L11)
- RPL28 (ribosomal protein L28)
- THBD (thrombomodulin)
- AGO2 (argonaute RISC catalytic component 2)
- RPL36 (ribosomal protein L36)
- RPL7A (ribosomal protein L7a)
- S100A9 (S100 calcium binding protein A9)
- TENM4 (teneurin transmembrane protein 4)
- ASTN2 (astrotactin 2)
- IARS1 (isoleucyl-tRNA synthetase 1)
- EIF5B (eukaryotic translation initiation factor 5B)
- LRP1B (LDL receptor related protein 1B)
- SYN3 (synapsin III)
- S100A11 (S100 calcium binding protein A11)
- SH3BGRL3 (SH3 domain binding glutamate rich protein like 3)
- RPL37 (ribosomal protein L37)
- PITPNC1 (phosphatidylinositol transfer protein cytoplasmic 1)
- SEMA5A (semaphorin 5A)
- KIAA1671 (KIAA1671)
- RPL36A (ribosomal protein L36a)
- PURA (purine rich element binding protein A)
- LMO7 (LIM domain 7)
- ADIRF (adipogenesis regulatory factor)
- HMGA1 (high mobility group AT-hook 1)
- ERRFI1 (ERBB receptor feedback inhibitor 1)
- RPS4X (ribosomal protein S4 X-linked)
- IGFBP5 (insulin like growth factor binding protein 5)
- TLE4 (TLE family member 4, transcriptional corepressor)
- LY6E (lymphocyte antigen 6 family member E)
- CDK17 (cyclin dependent kinase 17)
- GBE1 (1,4-alpha-glucan branching enzyme 1)
- CSTB (cystatin B)
- HNRNPC (heterogeneous nuclear ribonucleoprotein C)
- SPINK5 (serine peptidase inhibitor Kazal type 5)
- HIVEP1 (HIVEP zinc finger 1)
- ARF1 (ARF GTPase 1)
- SLCO1B3-SLCO1B7 (SLCO1B3-SLCO1B7 readthrough)
- MT2A (metallothionein 2A)
- LRRC8A (leucine rich repeat containing 8 VRAC subunit A)
- PDE4D (phosphodiesterase 4D)
- TOMM7 (translocase of outer mitochondrial membrane 7)
- EIF1 (eukaryotic translation initiation factor 1)
- KCTD12 (potassium channel tetramerization domain containing 12)
- RPL35 (ribosomal protein L35)
- AHRR (aryl hydrocarbon receptor repressor)
- TOMM20 (translocase of outer mitochondrial membrane 20)
- LHFPL2 (LHFPL tetraspan subfamily member 2)
